MW-A1-12
Homo sapiens, Enrichr library LINCS L1000 Chem Pert Consensus Sigs

Set type: genes differentially expressed after treatment with a drug or compound
Resource: https://maayanlab.cloud/sigcom-lincs/#/Download

Up-regulated or higher (245):
ABCC5 ACLY ACTC1 ACTG2 ACTN1 ADA2 ADAM19 AMOTL2 ARC ARG1 ARPC1B ATF3 ATP1A2 AXL AZGP1 BAG3 BCL3 BOP1 BRD2 C1QA C1QB CACYBP CBR3 CCN1 CCN2
CDC20 CDC25A CDH2 CHEK2 CHORDC1 CKS2 CLU CNN1 CNN2 COL9A3 COTL1 CRHBP CRYAB CSRP1 CSRP2 CTPS1 CTSZ CUX1 CXCL12 CXCL14 CXCL8 CYTL1 DACH1 DKK1 DLC1
DNAJA1 DNAJB1 DNAJB4 DNAJC2 DNASE1L3 DTL DUSP1 DUSP2 DUSP5 EDNRB EEF1D EGR1 EGR2 EGR3 EIF4G1 EIF5 EIF5A ELK3 EPB41L2 EPCAM EPHA3 FABP5 FAM107A FASN FBN2
FBP1 FCGR3B FHL2 FLNA FOS FOSB FOSL1 FSD1 FXYD5 GABPB1 GADD45B GEM GINS2 GLA GLS HAL HBD HJURP HLA-DQA1 HMOX1 HNRNPA2B1 HNRNPAB HNRNPM HSP90AA1 HSPA1A
HSPA2 HSPA6 HSPB1 HSPB8 HSPD1 HSPE1 HSPH1 ID1 ID2 ID3 IER2 IER3 IER5 INHBB INPP5F IRAK1 IRF7 IRF8 JPT1 JUN KANK1 KDM6B KDR KLF10 KLF6
KRT19 KRT8 L1CAM LAPTM5 LDOC1 LIF LMNB1 LSM5 MAFB MAMLD1 MCL1 MCM5 MGLL MICAL1 MKI67 MRPL23 MRPS16 MRPS28 MRPS30 MSMB MT1E MT1F MT1H MT1HL1 MT2A
NES NETO2 NME4 NOLC1 NOP16 NOP56 NOTCH1 NR4A1 NR4A2 NR4A3 NUP62 NXF1 PCNA PDZK1 PFDN4 PFKFB3 PGGHG PHLDA1 PHLDA2 PLIN2 PLK1 PLK2 PLN POLR2I PPDPF
PPIF PPP1R15A PPRC1 PTGER2 PTP4A1 PTPRE PUF60 RAI2 RBM14 RGS1 RGS2 RHOB RNF138 RUBCNL S100A10 S100A2 SAMD4A SCUBE2 SDC3 SEC61G SERPINH1 SF3B4 SFPQ SFRP1 SH3BP4
SLC20A1 SLC22A4 SLC35F2 SLCO4A1 SLIRP SMTN SNRNP70 SNRPA SNRPD1 SNRPE SPRY2 SRGN SRSF3 SRSF7 STC1 STK10 SYNCRIP TACSTD2 TENT5A TGFB1 TGFBR2 TGM2 THBD TM4SF1 TMSB15A
TNC TNFRSF12A TRA2B TRIB1 TRIM28 TRIP13 TSPAN13 TSPAN4 UBAP2 UBE2C UBE2S VAMP8 WAPL WIPF1 WWC1 WWTR1 ZBTB10 ZNF331 ZNF593 ZYX

Down-regulated or lower (243):
ACKR3, ACSF2, ADD3, ADGRG2, ADH5, AFF1, AIDA, ALDH2, ALOX5, ANK2, ANKRA2, ANXA4, ARHGEF2, ARHGEF9, ARL1, ARL6IP5, ASNS, ASS1, ATP6V1A, B4GAT1, BANK1, BDH2, BEX4, BHLHE41, BNIP2,
BNIP3L, BTN3A1, BTN3A3, C1S, CA12, CALCOCO2, CAMK2N1, CAST, CBLB, CCDC28A, CCDC69, CCL20, CCNB1IP1, CCNG1, CCNG2, CD46, CD9, CD99, CDK19, CEMIP, CFAP69, CFH, CHAC1, CKAP4, CLCA4,
CLCN3, CLGN, COG2, COG5, COMP, CREG1, CSTA, CTH, CTSK, CYP26B1, DAPK1, DDHD2, DDIT3, DDIT4, DDR2, DHX40, DLK1, DMXL2, DNAJB9, DNAJC12, DNM1L, DPYSL2, DRC9, DSE, DSP,
ECM2, EHF, EIF1B, EIF2AK1, ELP1, ENPP4, EPS15, FAM114A1, FAM117A, FAM13A, FAM8A1, FNTA, FOXJ3, GALNT11, GALNT12, GAPDH, GAS1, GFPT1, GLRX, GOLGA7, GOLPH3L, GPATCH8, GSDME, GUCY1A1, HERPUD1,
HGSNAT, HMGN4, HOXC6, HSD17B12, IARS2, IDH1, IFNGR1, IGFBP1, INSIG2, IQGAP2, IRF6, ISCU, ITGB1, ITM2A, JAG1, KIF1B, KLHDC2, KLHL2, KRT16, LAMB3, LAP3, LARP6, LGALS1, LIMA1, LITAF,
LRBA, LZTFL1, MAGEA3, MAGEA6, MAGED1, MAOA, MAP7, MAT2B, MCOLN1, MREG, MTMR4, MXRA7, MYO1D, NAT1, NDUFA5, NFATC3, NFE2L1, NPTN, NPTX2, NRN1, NUPR1, NVL, ORAI3, PACSIN2, PCK2,
PCSK1, PDCD4, PEX11B, PGAM1, PHGDH, PIK3R1, PIP, POU2AF1, PPP1CC, PPP2R5C, PRDX4, PRKAR2B, PRUNE1, PRUNE2, PSAT1, PSD3, PSPH, PTGES, PTGIS, RAB13, RAB9A, RABGAP1, RAD17, RCAN2, RHOT1,
RNASE1, RNF5, RTN1, SACM1L, SCGB1D2, SCGB2A2, SEC31A, SEL1L, SEL1L3, SELENBP1, SERINC1, SERPINE2, SERPINF1, SERPINI1, SIAH2, SIDT2, SLC25A6, SLC33A1, SLC35E2B, SLC38A1, SLC38A2, SLC39A14, SLC39A8, SLC9A6, SMYD3,
SNAP25, SOD2, SORBS2, SPATS2, SPTLC1, SRPK2, ST6GALNAC2, ST6GALNAC5, STAR, STEAP1, STS, SYT1, TBC1D31, TCAF1, TCEA1, TCEAL9, TFRC, TMEM45A, TMPRSS3, TNFAIP6, TNFRSF11B, TNFSF4, TOB1, TPPP3, TRAK2,
TRAPPC3, TRIB3, TSC22D3, TUBB6, TXNIP, UFL1, UGT2B17, UNC119B, USO1, VEGFA, VLDLR, VSNL1, WDR19, WDR41, WIPI1, XPOT, ZNF318, ZNF451
